CCNQ
Homo sapiens, CM4AI KOLF21J CRISPRi Gene Perturbation Atlas, Harmonizome

Up-regulated genes (214):
A3GALT2, ABCA6, ABCG5, ACTG1, ACVRL1, ADAM8, ADAMTSL5, ADIRF, ADISSP, ALKAL1, ANGPTL5, ANO3, ANXA1, AQP5, ARHGAP20, ARHGEF25, ARL6IP4, ASAP3, ATP13A5, ATP2B3, BFSP2, BMP3, CATSPERD, CD226, CD274,
CD80, CDC42, CDCP2, CEACAM5, CELF6, CENPM, CERS3, CFAP184, CFAP97D2, CIMIP2B, CLEC18A, CLEC20A, CLPP, CNR2, CNTFR, CPHXL, CPLX3, CRH, CSF3R, CYP2D6, DBX1, DCAF11, DCBLD2, DCST2, DNAAF1,
DNMT3B, DRC7, DYDC1, EFCAB14, ENSA, F5, FAM209B, FCMR, FETUB, FLACC1, FOLR1, FPR2, FPR3, FUT2, FZD1, GABRA6, GC, GDF6, GPR12, GPR22, GPR6, GPR85, GSTM3, GUCY1A1, HAPSTR2,
HEPACAM, HLA-DPA1, HNF4A, HSPH1, IL12A, IL20RB, IL22RA1, IL31RA, INSYN1, IP6K3, IRX1, ISL1, ITGA11, ITGB2, KCNJ18, KCNT1, KIAA0825, KLK12, KRT23, LGSN, LHFPL7, LMO3, LORICRIN, LRRC7, LRRD1,
LVRN, LY6G6F, LY6K, LY86, LYZL6, MAS1, MB, METAP2, MMP20, MORC1, MPIG6B, MS4A4A, MSANTD5, MUC22, MUC6, MYOCOS, NIM1K, NKX2-5, NRIP1, NUTM2E, OASL, OOSP3, OR2I1, OXGR1, PAH,
PATE1, PCDHA3, PCDHA7, PCDHGA3, PDE6A, PDILT, PLEKHG7, PLGLB1, PNMA6F, POLG, PRKAB2, PRODH2, PROZ, PSG3, PSMA8, PTGER1, PXDC1, RASA4, REG1A, RGS4, RLBP1, S100Z, SAMD15, SARNP, SASH3,
SAXO2, SCLT1, SEC22A, SERPINA11, SERPINB5, SH2B2, SIRT4, SKOR1, SLC22A14, SLC22A16, SLC22A9, SLC26A4, SLC46A3, SLC9A3, SLC9A5, SLCO1C1, SLIT1, SMIM22, SOSTDC1, SPDYE11, SPI1, SPMIP11, SQOR, SRSF3, STOML3,
SUN3, SYP, TACSTD2, TAFA3, TAS2R43, TAS2R46, TAS2R5, TBX3, TCF3, TDRP, TEKT2, TGFBR2, TGIF1, TICAM1, TMEM150B, TMSB4X, TNS3, TOMM20L, TOR2A, TP53INP2, TPH1, TREML2, TRIM73, TRIM74, TRPV4,
TSPAN19, TTC36, TTC9B, TTLL8, UBL4B, UPK1B, VDAC2, VSIG10L2, WASHC5, XRCC6, ZC3H11B, ZNF211, ZNF234, ZNF723
